Organism: Homo sapiens
Source: CM4AI KOLF21J CRISPRi Gene Perturbation Atlas, Harmonizome

Up-regulated genes (211):
KDM5A, CST5, VXN, PTGDS, MUC13, GJA9, PSORS1C1, PLEK2, ITPKA, NFE2L1, POU4F1, SLC5A1, OR3A1, CFI, C22orf42, OAS1, ABHD1, TMEM121, LPAR5, IL1R2, CRIM1, PADI6, MPL, LOC102724877, SMIM45,
OR4D2, OGT, GOT2, DOCK5, TBX22, MKS1, LINC02798, DCAF4, LOXL4, PGPEP1L, PPARG, TMEM275, MPP4, LY6H, AKR1C2, GOLGA8K, PLA2G4E, NT5C1B, CSRP3, MSX1, MYC, KLK11, SIRPA, SPATA32, DGAT2L6,
TEKT2, PPP3CB, KLHL35, SMYD1, SHE, CEACAM8, LCP1, CCN2, LCN15, TPRX1, UCN, DYSF, DLX3, DTX3, CELA1, IFT20, CAMK2B, SCNN1B, C17orf100, FMOD, CLEC6A, RNF39, CES4A, PCDHGB4, NRAP,
MAGEC3, DEFB135, GPR149, GABRR3, BPNT1, FAM81B, SCARA5, MEIOSIN, CFHR3, TCERG1L, MAN1A2, PLGLB1, PCDHGB2, RBMXL3, MATK, ENOSF1, RANBP3L, DCTN2, DES, BCO1, NLRP5, GPR160, C1QL2, GYPE, ZNF250,
MYEF2, CETP, TRPV6, HGFAC, GATA5, PRR18, PSMA8, FBXO16, KCNJ9, TUBB1, SDHD, KCNS2, RPH3A, RTTN, U2AF2, MEI4, ERP29, LRRC72, ZNF404, WFDC8, PCDHB7, DNAAF6, GPR4, PRSS38, NID1,
CFAP107, RGS7, GGN, PKDREJ, TDRD6, RHNO1, DNTT, OR10G3, STMND1, GALNTL5, TAF7L, CDC6, GPX5, TEX12, NDUFAF4, MYEOV, ADAP1, WDR38, HHEX, FGG, TENT5A, IZUMO3, ERICH3, SAP25, FAM8A1,
ABCA6, FOXN4, ITIH6, PNMA5, FOXO6, GLOD5, ROPN1B, SLC17A3, MOS, MCOLN2, SLC36A2, KMO, NXNL1, OR10AG1, H2BK1, PAX9, ACSM4, OR8H1, OSGIN1, GPR33, SLC25A34, CELF6, KCNC2, TAS2R13, CXorf65,
TMCO2, WNT4, IL1RN, OTOP1, CD300LF, ENTHD1, PDE7B, EIF3G, POTEF, C1QTNF8, ATRNL1, TMEM116, FKTN, DEFB121, TTC9C, SLC28A2, TRPV5, PITHD1, HP, CCNO, TYRP1, RAF1, LOC107986837, ASCL3, C11orf16,
COMMD6, OR52N4, LOC124901449, OR52H1, MSANTD1, VSTM5, VWA3A, CLEC2A, MBD3L3, HTR1B, NPW

Silenced gene: RPA4
